# LJP006 MCF10A 3H-torin-1-3.33

Organism: Homo sapiens
Source: Enrichr library LINCS L1000 Chem Pert
Set type: genes differentially expressed after treatment with a drug or compound
Resource: https://clue.io/

Up-regulated or higher (87):
TXNIP, HBP1, DEPP1, CITED2, FOXO3, FOXO1, SERPINE2, KCNK1, CDKN1B, GPX3, SEMA3C, TSC22D3, CXCL12, KIF14, TM4SF1, CD24, FBN1, IMPA2, SLC38A2, GSTZ1, KLF9, STOM, OSBPL1A, NEAT1, NPR3,
SKAP2, MACF1, BTG1, IGSF3, KLHL24, RPL37A, GADD45B, PNRC1, TFPI, IRS2, RRAS, GRB10, RBPMS, GPX4, ANXA10, MKNK2, BNIP3L, PJA2, FOLR1, EFEMP1, CAV2, CHIC2, OLFML2A, SLC25A36, ORAI3,
PIK3IP1, HNMT, GSN, TGFBR2, PADI2, PITPNC1, CCNG2, FGFR4, HMOX1, GADD45A, SLC35F2, ARL6IP1, F11R, CGRRF1, HMGB2, COTL1, WDTC1, DUSP1, RB1CC1, TES, SERINC1, NR3C1, CYTH1, RABGAP1L, KLHL21,
KLF4, HLA-DQA1, CBLB, CDKN1C, ENPP1, TMT1A, DKK1, CIRBP, HERPUD1, IGF1R, SYNE2, FN1

Down-regulated or lower (67):
ID4, IL1B, ASRGL1, CASP1, ETS1, ERAP2, HSPA1A, PTGDS, GPX7, PEX11A, SCGB1D2, PPBP, S100A9, EGR2, PLIN2, ISOC1, TRAPPC3, ZDHHC6, RRS1, CXCL8, EGR3, LCN2, TXNDC9, SNAP25, NARS2,
ESR1, MAFF, EED, CCND1, MAT2A, GDF15, JMJD6, PGGHG, PTP4A3, S100A8, CFB, MX1, BEX4, SPON2, LAPTM4B, LRRN3, DACH1, TUBB2A, CCL20, SRSF6, DNAJA1, SCGB2A1, BEX3, LEF1, PNN,
EGR1, HBB, FEN1, NREP, GARS1, BAG2, TBC1D9, GALNT6, SEMA5A, MEIS1, THAP12, ALG8, NELL2, CPB1, FEZ1, MTERF3, BTG3
